0317956-0000-3774
Homo sapiens, Harmonizome dataset CMAP Signatures of Differentially Expressed Genes for Small Molecules

Set type: small molecule perturbation
Association: gene-small molecule associations by differential expression of gene following small molecule perturbation
Measurement: gene expression by microarray

Increased expression (98):
MTSS2, SIGLEC8, EFNB3, RASL11B, DNAJC16, ADAM8, ZNF235, CYP2A6, CA5B, OPCML, ITPK1, KCNA5, RAB6B, CEND1, ITSN1, FASLG, SLAMF7, NDUFAF5, GRIP2, CASP10, SMR3A, HBE1, PAQR6, UBXN1, NTRK1,
LMO3, CCNK, LOC284244, TCF7, NPBWR2, ST6GALNAC2, SEMA5A, ATN1, BBC3, SLC6A20, GLB1L2, GPR85, IL1RAPL1, TTC12, TBC1D2, ACE, HOXD9, IRF8, LOC440895, VAMP5, PTPRH, MMP16, IFIH1, SYP, RHAG,
SCN1B, CYP1A1, MXD4, RBFOX1, MPPE1, SH2D3A, PDLIM3, ATP2B2, HEATR6, SYCE1L, PCDHB3, MAP3K1, CFAP410, DYRK1A, OAS1, PTPN18, NCALD, MOBP, RUNX1, C11orf16, FMO2, NUMA1, CLEC4E, GJA4, OR1G1,
IDS, CALHM2, IGFBP1, CD200, ADAM19, DRD2, SPINK2, LOC100294391, MCHR1, RASGRF1, GTPBP1, ARG1, GNAO1, MON2, CACNB1, SEMA7A, MCF2L, CACNA1G, PDLIM4, TNFRSF13B, PFKFB4, P2RY11, MEOX1

Decreased expression (98):
- ABI3BP (ABI family member 3 binding protein)
- ACADS (acyl-CoA dehydrogenase short chain)
- ADH7 (alcohol dehydrogenase 7 (class IV), mu or sigma polypeptide)
- AKAP5 (A-kinase anchoring protein 5)
- ANKFY1 (ankyrin repeat and FYVE domain containing 1)
- ARHGEF28 (Rho guanine nucleotide exchange factor 28)
- ARID3B (AT-rich interaction domain 3B)
- AUH (AU RNA binding methylglutaconyl-CoA hydratase)
- BCHE (butyrylcholinesterase)
- BIRC7 (baculoviral IAP repeat containing 7)
- BTBD8 (BTB domain containing 8)
- C8orf44 (chromosome 8 putative open reading frame 44)
- CAMK4 (calcium/calmodulin dependent protein kinase IV)
- CBL (Cbl proto-oncogene)
- CBS (cystathionine beta-synthase)
- CCNJL (cyclin J like)
- CD79B (CD79b molecule)
- CDADC1 (cytidine and dCMP deaminase domain containing 1)
- CHM (CHM Rab escort protein)
- CIDEC (cell death inducing DFFA like effector c)
- CPZ (carboxypeptidase Z)
- CYBRD1 (cytochrome b reductase 1)
- DENND2D (DENN domain containing 2D)
- ENOX1 (ecto-NOX disulfide-thiol exchanger 1)
- FGL1 (fibrinogen like 1)
- FKBP10 (FKBP prolyl isomerase 10)
- FMO4 (flavin containing dimethylaniline monoxygenase 4)
- G6PD (glucose-6-phosphate dehydrogenase)
- GDAP1 (ganglioside induced differentiation associated protein 1)
- GNG7 (G protein subunit gamma 7)
- H2AC16 (H2A clustered histone 16)
- H4C4 (H4 clustered histone 4)
- HAAO (3-hydroxyanthranilate 3,4-dioxygenase)
- HNRNPA3P1 (heterogeneous nuclear ribonucleoprotein A3 pseudogene 1)
- HOXA1 (homeobox A1)
- HOXC11 (homeobox C11)
- IDI2-AS1 (IDI2 antisense RNA 1)
- IFNA17 (interferon alpha 17)
- IL17RB (interleukin 17 receptor B)
- IL22 (interleukin 22)
- KCNJ2 (potassium inwardly rectifying channel subfamily J member 2)
- KIFC1 (kinesin family member C1)
- LIMD2 (LIM domain containing 2)
- LMCD1 (LIM and cysteine rich domains 1)
- LSM14B (LSM family member 14B)
- LY86 (lymphocyte antigen 86)
- MOCS3 (molybdenum cofactor synthesis 3)
- MRM1 (mitochondrial rRNA methyltransferase 1)
- MRPS18C (mitochondrial ribosomal protein S18C)
- NBEAL2 (neurobeachin like 2)
- NEK11 (NIMA related kinase 11)
- NEURL1 (neuralized E3 ubiquitin protein ligase 1)
- NKX3-2 (NK3 homeobox 2)
- NOD1 (nucleotide binding oligomerization domain containing 1)
- NPM3 (nucleophosmin/nucleoplasmin 3)
- ODAD2 (outer dynein arm docking complex subunit 2)
- OR12D2 (olfactory receptor family 12 subfamily D member 2)
- OSGIN1 (oxidative stress induced growth inhibitor 1)
- OSMR (oncostatin M receptor)
- PAFAH1B2 (platelet activating factor acetylhydrolase 1b catalytic subunit 2)
- PAX9 (paired box 9)
- PDPR (pyruvate dehydrogenase phosphatase regulatory subunit)
- PIN1P1 (peptidylprolyl cis/trans isomerase, NIMA-interacting 1 pseudogene 1)
- PIP (prolactin induced protein)
- PRPH (peripherin)
- PTPRS (protein tyrosine phosphatase receptor type S)
- R3HCC1L (R3H domain and coiled-coil containing 1 like)
- RABEP1 (rabaptin, RAB GTPase binding effector protein 1)
- RAC3 (Rac family small GTPase 3)
- RFPL3 (ret finger protein like 3)
- RNF122 (ring finger protein 122)
- RUNX1-IT1 (RUNX1 intronic transcript 1)
- SCIN (scinderin)
- SCNN1B (sodium channel epithelial 1 subunit beta)
- SLC39A1 (solute carrier family 39 member 1)
- SLC4A8 (solute carrier family 4 member 8)
- SLC66A1 (solute carrier family 66 member 1)
- SLC6A9 (solute carrier family 6 member 9)
- SLC9A5 (solute carrier family 9 member A5)
- SLITRK5 (SLIT and NTRK like family member 5)
- STXBP5L (syntaxin binding protein 5L)
- TAOK1 (TAO kinase 1)
- TLR2 (toll like receptor 2)
- TPCN1 (two pore segment channel 1)
- TRAF4 (TNF receptor associated factor 4)
- TRIM25 (tripartite motif containing 25)
- TRIM66 (tripartite motif containing 66)
- UNC93B1 (unc-93B1 regulator of TLR signaling)
- USP27X (ubiquitin specific peptidase 27 X-linked)
- VEZT (vezatin, adherens junctions transmembrane protein)
- ZNF141 (zinc finger protein 141)
- ZNF268 (zinc finger protein 268)
- ZNF415 (zinc finger protein 415)
- ZNF480 (zinc finger protein 480)
- ZNF510 (zinc finger protein 510)
- ZNF639 (zinc finger protein 639)
- ZNF747 (zinc finger protein 747)
- ZNF76 (zinc finger protein 76)
